Gene list: Genes Down-Regulated In Striatal Cholinergic Interneurons Of HdhQ111 Vs HdhQ20 PMID32681824
Species: Mus musculus
Database: Enrichr library HDSigDB Mouse 2021
Study: PMID:32681824
Set type: gene signatures collected for Huntington's disease research
Resource: https://www.hdinhd.org/

Genes (1061):
Gli2, Cmya5, Arid2, Rasgrp1, Fam107a, Satb1, Nipbl, Pcdh11x, Mal, Sytl5, Kcnj2, Lin54, Ankrd26, Glg1, Robo1, Il1rap, Zswim5, St18, Mfap3, Cacna1d, Tcaf1, Atrx, Trmt9b, Cnot6, Kalrn,
Rorb, Gulp1, Fam135b, Kmt2e, Skp2, Spry2, Tmc7, Kcna4, Kcnj10, Ctnnd1, Tmod2, Tnrc18, Nlgn1, Ptch1, Shisa7, Jarid2, Magee1, Zbtb18, Adam22, Abca5, Etnk1, Manea, Pxdn, Chtop, Chd1,
Celf1, Vps37b, Ptbp3, Dbn1, Gabrb1, Utrn, Smarca4, Taf4, Opa1, Foxn2, Ptchd1, Spata13, Fam184a, Zfp36l2, Rnf169, Tanc2, Tpp2, Zbtb41, Rgs8, Rev3l, Gli3, Astn1, Atp2b2, Ahctf1, Hook1,
Diaph2, Acsl3, Shc3, Nptx1, Ephb1, Prkaa2, Amotl2, Myo9a, Gse1, Akap5, Kcnq5, Sertad4, Baiap2, Sorl1, Syt4, Pigc, Gpm6a, Eif5b, Nfib, Tshz1, Fyco1, Dcp1a, Zbtb37, Rcor1, Kdm6b,
Coch, Pkd1, Mat2a, Tet1, Ssr1, Samd8, Scmh1, Ric1, Lgr4, Ppp3ca, Rab3c, Ksr2, Rfx3, Osbpl8, Sec24b, Maml1, Chd9, Afdn, Peak1, Ncor2, Dclk1, Kcnh5, Egr1, Rbfox1, Apc,
Erf, Sirpa, Nr3c1, Nvl, Kmt2d, Ddit4l, Nin, Ewsr1, Mbd5, Sptb, Epc1, Inka2, Prr12, Zfp36, Tmem35a, Slk, Zbtb34, Csmd1, Lhfpl2, Tro, Dscaml1, Peli2, Prkch, Plp1, Kat6b,
Tasor, Cep350, Nfix, Gab1, Crtc3, Stag2, Sik3, Man2a2, Ctsb, Dag1, Siae, Znrf3, Hrk, Carhsp1, Bmpr2, Zbtb20, Taok1, Dop1a, Adora2a, Usp32, Map3k2, Cyld, Tnrc6a, Pcdhgb7, Frrs1l,
Cx3cl1, Macf1, Pde8a, Actn2, Slc44a5, Tnr, Med13, Ptpn12, Apoe, Slitrk4, Mycbp2, Mxi1, Scai, Fnip1, Norad, Pcp4l1, Zc3h6, Tmod1, Ryr3, Atp6ap2, Sbf2, Fcho2, Tcf12, Ltn1, Ep300,
Il6st, Sh3rf2, Ncor1, Zzef1, Sort1, Erc2, Slc30a7, Nbr1, Wipf1, Chst1, Psd3, Marchf7, Nfasc, Fbrs, Nbea, Fam184b, Prpf40a, Mpped1, Scn1a, Kcnip2, Dach1, Gpd1, Unc79, Prkca, Scn3a,
Lmo3, Dmxl1, Clip1, Xkr6, Tet3, Fndc3b, Akap8, Fry, Ccdc39, Tgfb2, Rasal2, Mtf2, Diaph1, Zc3h13, Desi2, Negr1, Anks1b, Ptprd, Wwc1, Ids, Gxylt1, Ro60, Slc26a2, Sh2b3, Nsd1,
Kbtbd11, Nrn1, Ttyh1, Lyst, Atxn1, Tiam2, Tns1, Slc38a2, Tuba1a, Mideas, B3galt5, Chd2, Ccnt2, Arhgap12, Lemd3, Rarb, Actn1, Epha7, Trank1, Ktn1, Peg3, Pcdh7, Dnajc13, Il1rapl1, Tmem131,
Sptbn1, Ctdsp2, Nhsl2, Zxdc, Zc3h12c, Mga, Cacna2d1, Tmem158, Kcnh7, Abca1, Mdn1, Dab1, Pde4dip, Nrxn3, Garem1, Camk4, Fa2h, Pds5a, Scamp1, Vps13a, Ccnd2, Wwtr1, Limch1, Lrpprc, Plxna2,
Clstn1, Adamts3, Cirsr, Klf3, Wasf2, Zfhx4, Bcr, Ntrk2, Cdk19, Etv1, Mllt3, Nbas, Ccdc47, Bmpr1a, Selenoi, Ank2, Spock3, Lrba, Syne1, Btbd7, Cpeb3, Trio, Pik3c2b, Nup153, Ppargc1b,
Zbtb44, Kmt2a, Scn8a, Ankrd28, Dock7, Plk5, Ubqln2, Usp2, Hp1bp3, Tgfa, Trim25, Tacc1, Syt14, Ino80d, Nup98, Neto2, Slc4a4, Kdm6a, Garre1, Chl1, Ntrk3, Birc6, Dnajb14, Shisa6, Fgf14,
Lrrc7, Mbd6, Pdzd2, Rprml, Adra2a, Hacd3, Skil, Atl2, Ano3, Aff4, Wipf3, Entpd7, Gpr26, Pus10, Tnrc6c, Slc22a23, Spen, Arhgap21, Mn1, Gpr146, Nfia, Pter, Sdccag8, Ppm1l, Reep3,
Rai1, Gatm, Hpcal4, Virma, Dzank1, Acvr1c, Tcf4, Dgkh, Ttc39b, Arid1a, Qser1, Akap11, Slc39a10, Nceh1, Rfx1, Kif26b, Pgap1, Lrp8, Usf3, Marchf6, Zc3hav1l, L1cam, Lrp6, Swt1, Plcl2,
Cdk13, Cep290, G2e3, Pde8b, Gprin3, Cdr1, Cacng4, Sparcl1, Kcnab1, Adam17, Pank3, Hook3, Togaram1, Gid4, Grm3, Ankrd63, Gria3, Trib3, Dicer1, Kcnh1, Selenop, Arpp21, Golgb1, Fnbp1l, Ccne2,
Elovl2, Ddx3y, Ildr2, Clasp1, Raver2, Tubb2a, Bdp1, Klf9, Ttc3, Dnm3, Pcdh1, Zeb2, Lrrc10b, Pik3c2a, Notch2, Traf3, Kcnb1, Cdk7, Brwd3, Pigm, Igf1r, Fus, Atg7, Drd1, Dst,
Pknox2, Fgfr3, Pkp4, Ddx6, Adgrl3, Zhx2, Abcc1, Zfhx3, Pcm1, Kcnip3, Gpr88, Nbeal1, Stard13, Gsk3b, Pum1, Dgki, Foxo1, Cttnbp2, Pttg1ip, Tasor2, Fam76b, Scube3, Pabpc1, Ryr1, Ddn,
Kcnj4, Onecut2, Sel1l, Pura, Grin2a, Slc35f3, Pik3r1, Ncan, Xpr1, Mobp, Htr1b, Hivep2, Gpam, Alcam, Trim71, Nol4, Srgap3, Rreb1, Adamtsl1, Atp6v0a1, Usp53, Cacna1c, Plxdc2, Syncrip, App,
Nav2, Ckap5, Cpeb4, Plk2, Ppargc1a, Pskh1, Larp4, Arfgef1, Pou2f1, Ttll4, Stox2, Vegfa, Sema6d, Slc72a1, Tspoap1, Enpp4, Nedd4, Atp8a1, Il33, Sf3b1, Creb5, Mcf2l, Tspan14, Mrtfb, Trerf1,
Lrig2, Gas7, Rfx7, Zbtb10, Hspa5, Pcdh9, Celf2, Ythdf3, Arid5b, Tob1, Smg1, Fgd4, Pikfyve, Pdgfc, Tmem44, Zdhhc17, Akap9, Fermt2, Pag1, Rgs7bp, Rc3h1, Ypel2, Ube3a, Serinc1, Man2a1,
Lingo3, Igfbp6, Cacna1b, Rdx, Itgav, Wnt7a, Snrnp200, Phtf2, Enah, Id3, Adra2c, Sox6, Smad3, Necab1, Man1a2, Fut10, Acap2, Sema6a, Tnks2, Slc25a37, Itgb8, Bmp2k, Dock4, Ramp1, Rgs17,
Slc6a1, Tmem245, Lrp1, Rlim, Usp24, Sf1, Fbxo32, Stt3a, Trip12, Slc24a2, Ncam2, Rtn4rl1, Homer1, Cbx2, Abhd13, Inppl1, Dcc, Spock1, Taf15, Abl2, Tmem121b, Kremen1, Nr6a1, Zdhhc21, Rnf150,
Filip1, Ppp1r16b, Pcf11, Ahnak, Cpd, Pdia3, Lrrtm2, Nrcam, Rc3h2, Son, Vldlr, Fut9, Ccdc88a, Thsd7a, Slc7a2, Kcnd2, Agap2, Gria2, Scn2a, Rarg, Crebbp, Npas2, Slc30a1, Marf1, Peg10,
Braf, Shank3, Ctdspl, Abhd2, Kctd16, Fkbp9, Rora, Smarca2, Unc5c, Slc44a1, Pls1, Nr3c2, Smc3, Kif5b, Plce1, Lrp1b, Arrdc3, Ankrd33b, Pds5b, Slitrk5, Jcad, Brd4, Ubr4, Syt1, Fat3,
Caprin1, Serbp1, Pum2, Ptpre, Katnbl1, Arpp19, Dpy19l4, Tjp1, Pclo, Ccno, Zswim6, Ago2, Arhgap5, Bbx, Lsamp, Slc1a2, Atrn, Slc2a13, Sacs, Igfbp5, Auts2, Gpr6, Unc80, Calr, Rbm26,
Vps13b, Adam10, Grik2, Tm9sf3, Clock, Dlgap2, Sfpq, Acvr2a, Shprh, Hlf, Aebp2, Ptpn4, Smg7, Yeats2, Zfhx2, Klhl34, Sv2b, Dync1h1, Ago3, Plaat3, Tenm4, Arl5b, Jph1, Phc3, Hecw2,
Zfp957, Zbtb38, Plcb1, Lmbrd1, Sorbs2, Gjc3, Tab3, Herc2, Xrn1, Dennd1b, Zkscan8, Serinc3, Lats1, Arhgef12, Tmem106b, Ppp1r3d, Camta1, Adgrl2, Ubr2, Cacna1e, Setbp1, Pigg, Entpd1, Dhx9, Kbtbd8,
Inhba, Pbx1, Erbin, Ptprs, Ppm1k, Dlg1, Tnik, Itpka, Mllt10, Mbp, Stxbp5l, Kdm3a, Zdhhc20, Zmiz1, Pcdh17, Pou2f2, Pcsk2, Xrn2, Mier3, Sall1, Nedd4l, Chd7, Kcnma1, Itsn2, Tm9sf2,
Pbrm1, Cdc5lrt1, Jam3, Fryl, Atf6, Gpr155, Dock3, Cecr2, Synpo2, Purb, Yod1, Ddx3x, Scn4b, Kdm5a, Slc30a10, Ubxn2b, Pde10a, Cadm2, Cd47, Gabrb3, Zcchc14, Spred1, Ngef, Zcchc24, Csmd2,
Tln2, Mef2a, Frmd4b, Vps13c, Celsr2, P4ha1, Rapgef2, Herc1, Slitrk2, Chgb, Ppp4r3a, Slc4a8, Phldb1, Plxna4, Ncoa3, Lamc1, Ubr5, Cpsf6, Kcnv1, Dnal1, Foxo3, Atrnl1, Stc1, Baz2b, Cd4,
Lmo7, Tut4, Gphn, Tnrc6b, Synpo, Pwwp2a, Abcd3, Zyg11b, Uggt1, Alg11, Grin2b, Mmp16, Dot1l, Sema5a, Ubr1, Nectin3, Ccnj, Rictor, Atad2b, Opalin, Epc2, Bri3bp, Oxsr1, Med13l, Adcy5,
B3galt1, Jmjd1c, Elf2, Sorbs1, Lmbrd2, Sptan1, Mbnl2, Tenm2, Unc13c, Mprip, Csmd3, Tmem178b, Pde7b, Slc5a3, Kmt2c, Svil, Sgk3, Tmx3, Rffl, Rps6ka3, Ylpm1, Lcor, Celf5, Lrrn2, Prpf8,
Plagl2, Kat6a, Sntb2, Pitpnm2, Setd2, Tent2, Klhl7, Cbx5, Neto1, Serpini1, Srgap1, Wnk1, Xkr4, Cep85l, Rsf1, Cdkl5, Rnf144a, Dnmt3a, Lzts3, Slc1a3, Prox1, Myo5a, Tab2, Per3, Tspan13,
Syt6, Map3k1, Epha4, Slc7a14, Ank3, Asxl2, Foxp2, Grm5, Disp1, Cntn1, Kmt5b, Ncam1, Vps13d, Prr5l, Bach2, Itpr1, Carf, Pkn2, Lrguk, Sox8, Clmn, Rmnd5a, Sipa1l1, Rev1, Kcna2,
Socs6, Plag1, Hic2, Flrt3, Gabrg3, Hsp90b1, Bsn, Ccar1, Nexn, Cpeb2, Tmx4, Cacnb4, Penk, Dlg2, Usp9x, Zbtb7a, Klhl42, Sstr3, Dennd4c, Atp2b1, Ttbk2, Kcnh4, Cltc, Atl3, Meis2,
Vamp3, Psap, Nfatc3, Tpbg, Ark2c, Creb1, Kctd1, Trpm7, Ezh2, Rabgap1l, Cnr1, Ascc3, Itgb1, Hhip, Lrrk2, Robo2, Cep295, Chrm1, Trps1, Secisbp2l, Nrgn, Zdbf2, Fras1, Lrrc8b, Tenm3,
Phf3, Plekha6, Slc16a7, Celsr3, Elk4, Ppfibp2, Tmem278, Tead1, Enpp5, Ttyh2, Naa15, Matr3, Lnpep, Syt11, Ranbp2, Thrb, Kcna1, Pcyox1, Hipk4, Dip2b, Aff1, Sall3, Samtor, Huwe1, Ubn2,
Kcnk2, Foxk1, Zfp41, Rb1cc1, Gabpb2, Ccsap, Prr14l, Ric8b, Kidins220, Kdm3b, Atf7, Cep162, Spop, Ednrb, Strbp, Mtmr10, Ppp1r1b, Egr3, Foxp1, Wasl, Bcl11b, Myt1l, Mbnl1, Nfat5, Dusp11,
Tcf7l2, Strn, Phip, Nfic, Arhgap32, Slc38a4, Wdfy3, Kdm7a, mt-Nd5, Scaper, Ikzf4, Cacna1i, Ddx5, Mib1, Dnajc3, Ncoa1, Prrc2c, Bcl11a, Gpr158, Gucy1a2, Nefl, Ncoa6, Sp1, Atp2a2, Vcpip1,
Epm2aip1, Rbm27, Itgbl1, Chst15, Lpgat1, Mlip, Dusp18, Nrp1, Dusp14, Tlcd4, Prkce, Cspp1, Aplp2, Ankrd12, Smchd1, Sft2d2, Fam78a, Ryr2, Ubr3, St8sia3, Atxn7, Tet2, Krt9, Ash1l, Etv5,
Canx, Kcnn3, Arid1b, Ppp1r9a, Specc1, Gpm6b, Bahcc1, Pou3f1, Ankhd1, Bcor, Id4
